Set: LPAR6 knockdown 96h A549
Species: Homo sapiens
Database: Enrichr library L1000 Kinase and GPCR Perturbations
Set type: genes differentially expressed after knockdown, knockout, mutation or overexpression of the named gene
Resource: https://clue.io/

Up-regulated or higher (300):
NRDE2, IKZF1, BBS7, NPBWR2, PI4K2A, MUSK, MMP27, CCNB1, H2BC14, ZNF440, UBE2D3, ZNF214, KAZN, RAB9BP1, USH2A, PKD2L2, FBXO22, MIR622, FTSJ3, PPM1E, FAM106A, GPX5, CHEK1, ZFR2, PART1,
ZNF81, ABHD6, PPY2P, MYOM1, MED14, WRNIP1, CEP290, VENTXP1, KIF25-AS1, ECI1, ZNF816, MRPL41, RPS2P45, TONSL, VAMP5, ADAM18, RPL5, BTRC, ATRNL1, CUL9, GLRA3, RNF208, KCNC4, TMEM238L, POU4F3,
ADRA1A, IL9R, LOC100508797, LAMB4, LRRC19, OGFR, MGC2889, BTBD7, GP5, PLA2G2F, GNAT2, PLA2G2E, ZFHX2, NDUFA9, SLC12A4, H2BC11, KCNN3, ZNF74, GALR2, AGPAT4, EVI5, ELOVL5, CCDC144A, FNDC11, ZNF688,
ZBTB7A, VCPIP1, BCAP29, TBC1D22B, COL9A2, TRIM58, SAT1, RBMY2FP, RAP1GAP, CRYBA1, FAM215A, ARNT, HOXD12, MBTD1, NRAP, KLHL1, DHODH, EPS15L1, TTF2, GNPTAB, GLE1, SLC4A5, LBP, LOC100127886, MLNR,
RNF2, STK10, LOC100287387, CNTN5, RARB, KLF3, GOLGA6A, WNK1, FOXD3, DTNB, ZNF471, CRACDL, AVPR1A, TRMT44, GRB7, ATXN2L, NUCLEOLIN, SEPTIN4, CCDC33, FNDC8, LOC400084, DDX49, CACNA1E, LOC100287590, NR1H4,
TTC22, ASMTL-AS1, DNAJC17, MSH4, TIGD6, PRKX, WNT3, NABP1, RAPGEF3, PDE7B, BTF3P11, RAVER2, SMPX, H2AC16, MYB, PCDH17, VN1R1, CDHR5, HABP4, CNR1, AP4E1, PNLIPRP2, SLC6A7, CRP, PDE6H,
RECK, DEDD, NHERF2, RAB30, ZMAT5, CHODL, RAD52, ATRX, CCNK, ESRRB, ITIH2, DUOX2, SPAG11A, STK38, CYLD, MAGOH2P, KHDC1L, RAD17, LIAS, CCL27, CYP4F2, SYCE1L, USP13, SSUH2, PCDHGA11,
CRISP2, TMEM144, HTR7, PIEZO1, PRDM10, CA3, PRKAA2, TXNIP, NLGN4Y, SOS2, SCD, TAPT1, MB, PAOX, SLC23A2, DGCR6L, PCDHA10, NR2C1, IDI2-AS1, INVS, SLC25A30, FBXL8, MBD3, APMAP, NEUROG2,
CCDC81, GPR68, IQCE, ADAMTS20, ZNF407, BIRC7, MROH9, KIAA1661, OR2W1, LRRC3, BCL2L11, NEURL1, KIR3DS1, KCNIP2, VCX2, SPATA31F2P, SIKE1, SP100, TAS2R13, HRH4, LILRP2, TMEM94, ITGB1BP2, CPLX2, CDC14A,
TEF, USP34, CDADC1, SYT12, OR3A2, FGF8, NPRL3, TNP2, BMP8B, SLC52A1, RAB40AL, TNFSF15, DIPK1A, ATP8B3, SLC25A42, NAG18, GHRH, DCLRE1B, ZBED4, PCDHB17P, MTRF1L, RXFP3, DNAH17, OR3A1, SLC6A2,
CDKL5, GRIP1, SREK1, CABP2, CYP2A7P1, SAA3P, PRLR, BSG, NOL3, HS3ST3B1, TTLL5, L3MBTL1, MLLT1, RBFA, KRTAP9-9, SLC25A28, BTC, PTTG2, EXOSC1, CDX4, ZNF234, GARNL3, TBC1D29P, ZNF696, PRKAG2,
KRTAP1-3, CLTCL1, BPESC1, PPP2R3B, FCF1, VPS8, TAS2R10, SF3A2, IMPG2, NR6A1, IGF2R, ELAC1, RABGGTA, NOP14-AS1, TTC23, AOC4P, FRMPD1, TAS2R14, RAD51D, DNAJC15, GRIK1, ZC3H7B, MLL4, CD22, HES2

Down-regulated or lower (300):
RRAGA, ZMYM2, NT5E, ZNF212, LRRC75B, PARD3, PACRG, PIGQ, INSL3, TIMM22, UFL1, RPL31, RPL7A, DPF3, FYN, RPS10, HDAC7, NUP107, ASIC1, C1QBP, BRD7P3, APOLD1, RER1, COX10, CMPK1,
RPS27, SH3BP1, PDPK1, FARP2, CHAD, ATP6V0A2, CFTR, RPL30, UTP20, PKP1, SPTLC1, ITGA10, PFDN1, SLC35C1, SUN2, DIAPH1, GPR31, PSMB5, OR12D3, SLC25A6, UBE2D2, WDR55, CNTNAP2, CFAP70, PRPF19,
PGRMC2, TRAF2, PRSS1, OR12D2, KEL, ABCB8, MOB4, ARAP1, ZDHHC18, ASTE1, NENF, NUBPL, TARBP2, PNMA2, MTIF2, ACTR5, FAM162A, ALOX12, RPS4X, NUSAP1, DBNDD1, RPL28, KAT8, MNX1, IPPK,
ARID4B, FZD8, TUBA4A, SLC25A10, CHRD, KCNC3, B3GNT4, TFAP4, HIF3A, TNFSF12, MYO1C, BTN3A2, PRKN, SEC31A, RNF121, ZPR1, RPS23, KRTAP5-8, STK24, RPS12, GPR19, ZNF408, GORASP1, WDR33, BCL3,
LOC100129648, HTR5A, UTRN, PSPC1, C6orf47, ATP13A1, SLC5A5, KRT81, SS18L2, MADCAM1, APOBEC1, ACAD10, DYNC2LI1, PPP1R17, MYBPC3, CPAP, CD248, PGRMC1, PFN1, SH2D1A, PEX10, GSTT4, RPS20, DPYSL2, CXCR6,
SLC7A8, UCP3, RPL21, CASP8AP2, MAP3K10, SPEF1, KPNA3, DOCK10, NCAPD3, HERC3, CDR2, SIRT7, ZWINT, CHRNA6, HDAC3, NIF3L1, MED8, DTYMK, SF1, GJC1, OCRL, ZSWIM1, VAMP4, CACNG1, LMNA,
IL24, PSMB6, RPP14, H2AP, ZNF764, NOL9, SRP9, TNK1, ALLC, IL17RC, RAB1B, RPS3, SEMA4F, CLP1, KLHDC10, FARS2, PHB2, BTN1A1, AURKC, ALG3, EHBP1L1, SMG5, TRAV8-3, NAA80, RPL24,
TAF12, RSPH14, BAG4, PROCR, PCLAF, CRYBB2P1, FUZ, PIGC, RPL23, SLC19A1, ENTPD6, POLD2, PRORP, BRF1, SMAD6, DMWD, NSL1, DAB1, GMEB1, JAK2, APEX1, COL19A1, FLRT2, MEAF6, GDF15,
POU6F1, CANT1, AK2, BCHE, SPIB, LFNG, RPL37, TSC22D4, CDKL2, SPHK2, DR1, RPL6, PHOX2B, DNAH2, MINK1, AQP2, RPSA, LDHB, PIK3R4, ZNF385D, STAG2, LOC80054, STOML2, ACKR5, CCDC7,
FGF16, AKAP11, LILRA6, HNRNPR, DMTN, RAD51C, FAM174B, NSD3, GVINP1, WDR12, NYNRIN, ROS1, PRSS23, SPCS1, RPLP1, UBE2V2, CRYBB2, MBD1, NDEL1, CROT, RPL13P5, CSNK1G3, MRPS22, TREX1, OPA1,
HGC6.3, CFL1, LSG1, RANBP2, DRC4, EPB41L2, ULBP2, VCL, TSPAN9, MMP14, MAGEC2, INPPL1, NDC1, ENGASE, COLGALT2, DLEU1, RPS29, ACTN4, TRMO, ARL8B, C11orf24, SLC38A2, GCDH, HTR6, NME1,
EPS8, MYL12A, BCLAF1, C11orf16, KCNK7, RAD54L2, TKT, ENDOU, HACL2, ATP1B1, ACAA1, DSC3, HNRNPUL2, PLPPR2, ASF1B, HUNK, SEPTIN8, TTC4, PSD, ANTXR1, COL13A1, FOXM1, PRKAB1, GCA, PLCB2
